Organism: Homo sapiens
Source: DSigDB
Evidence: expression signature from Connectivity Map microarrays

Down in HL60 cells (7):
ANK2, BATF3, CTH, HDAC9, SSX1, TERT, ZNF440

Up in HL60 cells (66):
FAM13A, ABCA1, DNAH17, GPR183, GNG7, PDE4B, TREM1, TRMU, ARHGEF3, H2AC6, ANXA1, CCNG2, RASAL1, RBM47, PILRA, PPP1R16B, SGK1, SIPA1L1, GABARAPL1, MX2, CD86, DUSP4, KYNU, ENTPD1, CCL20,
SDC2, SH3TC1, GABARAPL3, CDKN1C, ARL4C, CHN2, FTH1, CSF1R, AXL, WIPI1, ARID5B, RAB31, THBS1, PECAM1, TNFSF10, H2AC16, ARHGEF40, NR4A3, H2AC17, CD38, CHST2, DOCK4, NR4A2, PLCB1, H2AC11,
ANXA2, CTSB, PLPP1, EPB41L3, H2AC13, MCTP2, FTH1P5, H2AC15, PLSCR1, H2AC12, SMOX, MYO5C, MICAL2, IL10RA, IL1RN, TK2

Down in PC3 cells (4):
CCN1, CCN2, GBX2, SERPINE1

Up in PC3 cells (23):
- AKAP12 (A-kinase anchoring protein 12)
- AQP3 (aquaporin 3 (Gill blood group))
- CD55 (CD55 molecule (Cromer blood group))
- CEMIP (cell migration inducing hyaluronidase 1)
- CTH (cystathionine gamma-lyase)
- DUSP1 (dual specificity phosphatase 1)
- EPAS1 (endothelial PAS domain protein 1)
- FLRT3 (fibronectin leucine rich transmembrane protein 3)
- GPRC5A (G protein-coupled receptor class C group 5 member A)
- IL11 (interleukin 11)
- IL33R (interleukin 33 receptor)
- ISG20 (interferon stimulated exonuclease gene 20)
- ITPR1 (inositol 1,4,5-trisphosphate receptor type 1)
- MAP7 (microtubule associated protein 7)
- PITPNC1 (phosphatidylinositol transfer protein cytoplasmic 1)
- PTGES (prostaglandin E synthase)
- PTHLH (parathyroid hormone like hormone)
- S100P (S100 calcium binding protein P)
- SERPINB5 (serpin family B member 5)
- SMOX (spermine oxidase)
- STC1 (stanniocalcin 1)
- TFPI2 (tissue factor pathway inhibitor 2)
- TM4SF1 (transmembrane 4 L six family member 1)

Compound: corbadrine
